BRD-K71994465
Homo sapiens, Harmonizome dataset LINCS L1000 CMAP Chemical Perturbation Consensus Signatures

Set type: small molecule perturbation
Association: gene-small molecule associations by differential expression of gene following small molecule perturbation
Measurement: gene expression by L1000 assay

Increased expression (21):
LYN, TUBA1C, PRKAA2, TDRD1, TUBA1B, SMPDL3A, ZNF557, GNAI1, IL37, RAB11FIP3, NTM, PAM, BTBD3, NUSAP1, NRG2, BTK, PDZD2, ABCA12, WFDC1, PENK, SLC18A1

Decreased expression (15):
CDC20, TOPBP1, RAMP2, GARNL3, PDE7B, CRK, ACVR2B-AS1, PRPSAP1, SERPINB1, CNGA1, NMT1, SART3, ADAM30, AUP1, PPIEL
